Organism: Homo sapiens
Source: Harmonizome dataset CMAP Signatures of Differentially Expressed Genes for Small Molecules
Set type: small molecule perturbation
Association: gene-small molecule associations by differential expression of gene following small molecule perturbation
Measurement: gene expression by microarray

Increased expression (100):
OGT, CPSF1, KSR1, HSPA4, FLRT1, SERPINA3, CCHCR1, COX16, TSPYL2, DNAH3, TMEM176A, NDRG2, SLC2A3, FOSL2, KIR2DS1, MARCKS, FCGR2C, TRIB2, MYOZ3, RHOC, ZNF473, ZCCHC24, NEK9, NTAN1, SNAI1,
ELF4, CACNB3, EPX, FKBP5, TP53I3, FEZ1, RPS11, PCSK7, SLC12A4, FSCN1, DIP2C, IL19, POGZ, ACP6, GDF11, TMEM63A, FOXRED2, APOBEC3C, SENP6, SCYL3, NIPAL3, TREML2, FZD6, ALOX5, DIO2,
PLPPR2, SLC4A2, INPP4A, PDE4B, STX1A, CASP10, VPS13D, DDAH2, ARL4C, RUNX1, ARHGAP25, ERMP1, ECI2, RUSF1, CREB3, TBL1X, SAP30, HP1BP3, FKBP8, CRIPT, CYP2D6, ZNF287, RAB6B, FGFR1, MVK,
FN1, STX2, PAK4, CD36, CADM3, RUNDC3A, HIF1AN, ANO10, OR10J1, GBA1LP, KLHL28, TMEM132A, DLEC1, TMEM45A, YLPM1, CHRM4, PRB1, DNAJC16, ZNF219, GIT2, POLD4, MST1, RECK, NFATC4, HBEGF

Decreased expression (98):
- AMT (aminomethyltransferase)
- AOPEP (aminopeptidase O (putative))
- APEX2 (apurinic/apyrimidinic endodeoxyribonuclease 2)
- AVEN (apoptosis and caspase activation inhibitor)
- AXIN1 (axin 1)
- B4GALNT1 (beta-1,4-N-acetyl-galactosaminyltransferase 1)
- BICC1 (BicC family RNA binding protein 1)
- BRIX1 (biogenesis of ribosomes BRX1)
- BST1 (bone marrow stromal cell antigen 1)
- CARMIL1 (capping protein regulator and myosin 1 linker 1)
- CCDC177 (coiled-coil domain containing 177)
- CCL19 (C-C motif chemokine ligand 19)
- CD302 (CD302 molecule)
- CD3D (CD3 delta subunit of T-cell receptor complex)
- CHRNB2 (cholinergic receptor nicotinic beta 2 subunit)
- COG7 (component of oligomeric golgi complex 7)
- CYP20A1 (cytochrome P450 family 20 subfamily A member 1)
- DDR2 (discoidin domain receptor tyrosine kinase 2)
- DENND4C (DENN domain containing 4C)
- DNAJC24 (DnaJ heat shock protein family (Hsp40) member C24)
- DNASE1L3 (deoxyribonuclease 1L3)
- DOK3 (docking protein 3)
- EMILIN2 (elastin microfibril interfacer 2)
- ENTREP3 (endosomal transmembrane epsin interactor 3)
- ERF (ETS2 repressor factor)
- EYA3 (EYA transcriptional coactivator and phosphatase 3)
- FTCD (formimidoyltransferase cyclodeaminase)
- GBE1 (1,4-alpha-glucan branching enzyme 1)
- GCKR (glucokinase regulator)
- GDF5 (growth differentiation factor 5)
- GNA14 (G protein subunit alpha 14)
- GUSBP3 (GUSB pseudogene 3)
- H2AC6 (H2A clustered histone 6)
- HAAO (3-hydroxyanthranilate 3,4-dioxygenase)
- HMOX1 (heme oxygenase 1)
- HYMAI (hydatidiform mole associated and imprinted)
- IFITM3 (interferon induced transmembrane protein 3)
- IRF2BP1 (interferon regulatory factor 2 binding protein 1)
- KIR3DS1 (killer cell immunoglobulin like receptor, three Ig domains and short cytoplasmic tail 1)
- KLHL3 (kelch like family member 3)
- KREMEN2 (kringle containing transmembrane protein 2)
- LMNB1 (lamin B1)
- LOC390998
- LOC729164
- LSM14B (LSM family member 14B)
- MAPK3 (mitogen-activated protein kinase 3)
- MISP (mitotic spindle positioning)
- MLN (motilin)
- MRPL19 (mitochondrial ribosomal protein L19)
- MRTO4 (MRT4 homolog, ribosome maturation factor)
- MYO19 (myosin XIX)
- NELL2 (neural EGFL like 2)
- NME3 (NME/NM23 nucleoside diphosphate kinase 3)
- NOC4L (nucleolar complex associated 4 homolog)
- NOL6 (nucleolar protein 6)
- NPPA (natriuretic peptide A)
- NUBP1 (NUBP iron-sulfur cluster assembly factor 1, cytosolic)
- OLFML3 (olfactomedin like 3)
- OR1G1 (olfactory receptor family 1 subfamily G member 1)
- OR7A17 (olfactory receptor family 7 subfamily A member 17)
- PALS2 (protein associated with LIN7 2, MAGUK p55 family member)
- PAX1 (paired box 1)
- PCOLCE2 (procollagen C-endopeptidase enhancer 2)
- PFAS (phosphoribosylformylglycinamidine synthase)
- PFKFB1 (6-phosphofructo-2-kinase/fructose-2,6-biphosphatase 1)
- PGS1 (phosphatidylglycerophosphate synthase 1)
- PIEZO2 (piezo type mechanosensitive ion channel component 2)
- PIGA (phosphatidylinositol glycan anchor biosynthesis class A)
- PLEK2 (pleckstrin 2)
- PODNL1 (podocan like 1)
- PRKRIP1 (PRKR interacting protein 1)
- PRMT3 (protein arginine methyltransferase 3)
- PSTPIP1 (proline-serine-threonine phosphatase interacting protein 1)
- PTPRT (protein tyrosine phosphatase receptor type T)
- PUS7 (pseudouridine synthase 7)
- PWP2 (PWP2 small subunit processome component)
- QTRT1 (queuine tRNA-ribosyltransferase catalytic subunit 1)
- RPH3A (rabphilin 3A)
- RPL23AP32 (ribosomal protein L23a pseudogene 32)
- SEMA4A (semaphorin 4A)
- SHPK (sedoheptulokinase)
- SLC27A3 (solute carrier family 27 member 3)
- SLIT2 (slit guidance ligand 2)
- SMUG1 (single-strand-selective monofunctional uracil-DNA glycosylase 1)
- STAB2 (stabilin 2)
- STAU2 (staufen double-stranded RNA binding protein 2)
- SYMPK (symplekin scaffold protein)
- SYNDIG1 (synapse differentiation inducing 1)
- THRB (thyroid hormone receptor beta)
- TIMM13 (translocase of inner mitochondrial membrane 13)
- TMEM267 (transmembrane protein 267)
- TTC27 (tetratricopeptide repeat domain 27)
- TTC4 (tetratricopeptide repeat domain 4)
- TUBA4B (tubulin alpha 4b)
- UNC93B1 (unc-93B1 regulator of TLR signaling)
- UNKL (unk like zinc finger)
- ZNF304 (zinc finger protein 304)
- ZNF580 (zinc finger protein 580)

Set: trichostatin A-364
